CPC006 HEC108 6H-BRD-A36630025-0.35
Homo sapiens, Enrichr library LINCS L1000 Chem Pert

Set type: genes differentially expressed after treatment with a drug or compound
Resource: https://clue.io/

Up-regulated or higher (83):
ACRV1, AKAP9, ALDH9A1, ALDOA, AMDHD2, ANK2, ANP32A, AOX1, ARIH1, ARPC2, ASB4, ATG9A, ATP2B2, ATP2B3, ATP6V0E1, AUP1, BNIP3L, CCDC91, CCHCR1, CCL5, CCN2, CCND3, CCT8, CD80, CD86,
CDC40, CHEK1, CLEC1B, COL18A1, CREB3L1, DCSTAMP, DDX31, DNAI2, DNAJC4, DNASE1L1, DOCK6, EDEM3, EPB41L1, ESR1, GJB3, GPR88, HADHA, HEBP1, HEMK1, HLF, HLTF, HNRNPL, IGSF3, IL16, IL22RA1,
ITCH, ITGB3, KCNJ16, KCNK5, KRT5, LAMB1, LCP2, LHCGR, LHX1, LST1, MAB21L1, MAP4K1, MAP4K5, NALF2, NOX1, NPBWR2, NPHS1, NR0B1, NR0B2, NR2F6, NUP214, OGFRL1, PAX4, PMPCA, PMS2P5,
RARB, ST3GAL6, TAOK1, THG1L, TM9SF1, TMEM97, WASHC3, WWOX

Down-regulated or lower (60):
ACHE, ADAM28, ADM, AGL, AQP1, ATXN10, BBX, BMAL1, BTN3A3, CBX3, CD28, CD44, CDC42BPA, CFAP410, CHRNG, CHST7, CNDP2, COMT, CREBBP, CSRP1, CTRB2, CXCR5, CYP2D6, DNM1, DOCK9,
DOK4, DR1, EIF1AX, EML3, FCER1G, FDFT1, FGF6, FH, FOXD2, GCAT, GET1, GGCX, GPER1, HADH, HOOK1, IFRD1, IFT81, IL17RC, JUN, KAT6A, KIF2C, KLHL21, LAGE3, LYRM9, NPC1,
NRG1, NUP62, NUP93, QTMAN, RAC2, RBM12B, SMYD3, ZNF10, ZNF207, ZNF862
